LJP006 LNCAP 3H-imatinib-10
Homo sapiens, Enrichr library LINCS L1000 Chem Pert

Set type: genes differentially expressed after treatment with a drug or compound
Resource: https://clue.io/

Up-regulated or higher (44):
ACTA2, ADAMTS5, ADGRG2, ADH1B, ANXA1, CAV1, CAV2, CCL20, CD99, CHSY1, COCH, COL3A1, COL6A3, CRYBG1, CSRP2, EMP3, F13A1, FAM3C, FZD7, GLIPR1, GRB14, HBD, IFITM1, IGFBP2, KRT8,
LPL, LTBP1, PLOD2, PMAIP1, POSTN, S100A8, S100A9, SCYL3, SLC1A4, SNCA, SORBS1, SPINK1, SRGN, TFPI, TIMP3, TNC, TPM4, TUBB2A, VCAN

Down-regulated or lower (22):
- AKR1B1 (aldo-keto reductase family 1 member B)
- AKR1C1 (aldo-keto reductase family 1 member C1)
- AKR1C2 (aldo-keto reductase family 1 member C2)
- BASP1 (brain abundant membrane attached signal protein 1)
- BCAS1 (brain enriched myelin associated protein 1)
- CCNB2 (cyclin B2)
- COL16A1 (collagen type XVI alpha 1 chain)
- GATA3 (GATA binding protein 3)
- GNAI1 (G protein subunit alpha i1)
- IL1R2 (interleukin 1 receptor type 2)
- NQO1 (NAD(P)H quinone dehydrogenase 1)
- NR3C1 (nuclear receptor subfamily 3 group C member 1)
- PCSK1 (proprotein convertase subtilisin/kexin type 1)
- PTPRN2 (protein tyrosine phosphatase receptor type N2)
- RASIP1 (Ras interacting protein 1)
- S100A14 (S100 calcium binding protein A14)
- S100A6 (S100 calcium binding protein A6)
- SATB1 (SATB homeobox 1)
- SIK1 (salt inducible kinase 1)
- SNAP25 (synaptosome associated protein 25)
- SRRM2 (serine/arginine repetitive matrix 2)
- ZC3HAV1 (zinc finger CCCH-type containing, antiviral 1)
